Gene set: CPC003 PC3 6H-scriptaid-10.0
Species: Homo sapiens
Database: Enrichr library LINCS L1000 Chem Pert
Set type: genes differentially expressed after treatment with a drug or compound
Resource: https://clue.io/

Up-regulated or higher (118):
- ACKR4 (atypical chemokine receptor 4)
- ADAMTS8 (ADAM metallopeptidase with thrombospondin type 1 motif 8)
- ADCK2 (aarF domain containing kinase 2)
- AHCYL2 (adenosylhomocysteinase like 2)
- AKAP13 (A-kinase anchoring protein 13)
- AKAP8L (A-kinase anchoring protein 8 like)
- AMT (aminomethyltransferase)
- AMZ2 (archaelysin family metallopeptidase 2)
- ANGEL2 (angel homolog 2)
- ANGPT2 (angiopoietin 2)
- ANK1 (ankyrin 1)
- ANKRA2 (ankyrin repeat family A member 2)
- AP1S2 (adaptor related protein complex 1 subunit sigma 2)
- APBB2 (amyloid beta precursor protein binding family B member 2)
- APMAP (adipocyte plasma membrane associated protein)
- APOE (apolipoprotein E)
- ARHGAP28 (Rho GTPase activating protein 28)
- ARID1A (AT-rich interaction domain 1A)
- ARL2BP (ARF like GTPase 2 binding protein)
- BAP1 (BRCA1 associated deubiquitinase 1)
- BIN3 (bridging integrator 3)
- C5 (complement C5)
- CA12 (carbonic anhydrase 12)
- CA14 (carbonic anhydrase 14)
- CA5BP1 (carbonic anhydrase 5B pseudogene 1)
- CACNA1D (calcium voltage-gated channel subunit alpha1 D)
- CALCRL (calcitonin receptor like receptor)
- CAPN9 (calpain 9)
- CCDC144A (coiled-coil domain containing 144A)
- CCNA1 (cyclin A1)
- CCNA2 (cyclin A2)
- CCND1 (cyclin D1)
- CCND2 (cyclin D2)
- CD4 (CD4 molecule)
- CD8B (CD8 subunit beta)
- CDC14B (cell division cycle 14B)
- CDKN2A (cyclin dependent kinase inhibitor 2A)
- CDS2 (CDP-diacylglycerol synthase 2)
- CHRDL1 (chordin like 1)
- CIB2 (calcium and integrin binding family member 2)
- CLNS1A (chloride nucleotide-sensitive channel 1A)
- COCH (cochlin)
- CORO1A (coronin 1A)
- CPA2 (carboxypeptidase A2)
- CPNE6 (copine 6)
- CRISP1 (cysteine rich secretory protein 1)
- CYP2A6 (cytochrome P450 family 2 subfamily A member 6)
- CYP2R1 (cytochrome P450 family 2 subfamily R member 1)
- DDX52 (DExD-box helicase 52)
- DHRS12 (dehydrogenase/reductase 12)
- DHX38 (DEAH-box helicase 38)
- DKC1 (dyskerin pseudouridine synthase 1)
- DPYSL4 (dihydropyrimidinase like 4)
- DR1 (down-regulator of transcription 1)
- EDA (ectodysplasin A)
- EMG1 (EMG1 N1-specific pseudouridine methyltransferase)
- ENPP1 (ectonucleotide pyrophosphatase/phosphodiesterase 1)
- EPS8L1 (EPS8 signaling adaptor L1)
- EXOG (exo/endonuclease G)
- FRMPD1 (FERM and PDZ domain containing 1)
- GABBR1 (gamma-aminobutyric acid type B receptor subunit 1)
- GADD45A (growth arrest and DNA damage inducible alpha)
- GINS3 (GINS complex subunit 3)
- GNAI3 (G protein subunit alpha i3)
- GNB5 (G protein subunit beta 5)
- GOLGA1 (golgin A1)
- GRK6 (G protein-coupled receptor kinase 6)
- H4C4 (H4 clustered histone 4)
- HERC6 (HECT and RLD domain containing E3 ubiquitin protein ligase family member 6)
- HIC2 (HIC ZBTB transcriptional repressor 2)
- HLA-DRA (major histocompatibility complex, class II, DR alpha)
- IFI44L (interferon induced protein 44 like)
- IGHM (immunoglobulin heavy constant mu)
- ISOC1 (isochorismatase domain containing 1)
- ISYNA1 (inositol-3-phosphate synthase 1)
- JMJD7 (jumonji domain containing 7)
- KANSL1L (KAT8 regulatory NSL complex subunit 1 like)
- KCTD14 (potassium channel tetramerization domain containing 14)
- KDM4B (lysine demethylase 4B)
- LDHC (lactate dehydrogenase C)
- LGR5 (leucine rich repeat containing G protein-coupled receptor 5)
- LHFPL6 (LHFPL tetraspan subfamily member 6)
- LILRA6 (leukocyte immunoglobulin like receptor A6)
- MSX1 (msh homeobox 1)
- NABP2 (nucleic acid binding protein 2)
- NAXD (NAD(P)HX dehydratase)
- NEUROG3 (neurogenin 3)
- NOTCH1 (notch receptor 1)
- NPHS1 (NPHS1 adhesion molecule, nephrin)
- NPHS2 (NPHS2 stomatin family member, podocin)
- NPM1 (nucleophosmin 1)
- NRG1 (neuregulin 1)
- NRXN3 (neurexin 3)
- NUBP2 (NUBP iron-sulfur cluster assembly factor 2, cytosolic)
- NUDCD3 (NudC domain containing 3)
- PATJ (PATJ crumbs cell polarity complex component)
- PIGF (phosphatidylinositol glycan anchor biosynthesis class F)
- PLS1 (plastin 1)
- PPP2R5D (protein phosphatase 2 regulatory subunit B'delta)
- PPP6R1 (protein phosphatase 6 regulatory subunit 1)
- PROS1 (protein S)
- PRR5 (proline rich 5)
- PTMA (prothymosin alpha)
- PTPRC (protein tyrosine phosphatase receptor type C)
- RAB3GAP2 (RAB3 GTPase activating non-catalytic protein subunit 2)
- SERPINA6 (serpin family A member 6)
- SNHG20 (small nucleolar RNA host gene 20)
- SRCAP (Snf2 related CREBBP activator protein)
- TAF7L (TATA-box binding protein associated factor 7 like)
- TAF9B (TATA-box binding protein associated factor 9b)
- TGM2 (transglutaminase 2)
- TLE6 (TLE family member 6, subcortical maternal complex member)
- TMEM230 (transmembrane protein 230)
- TMEM97 (transmembrane protein 97)
- UBE2C (ubiquitin conjugating enzyme E2 C)
- WASHC3 (WASH complex subunit 3)
- ZNF451 (zinc finger protein 451)
- ZNF586 (zinc finger protein 586)

Down-regulated or lower (63):
- KNG1 (kininogen 1)
- NIPSNAP1 (nipsnap homolog 1)
- C2CD2 (C2 calcium dependent domain containing 2)
- LSR (lipolysis stimulated lipoprotein receptor)
- TMCO1 (transmembrane and coiled-coil domains 1)
- ELAVL1 (ELAV like RNA binding protein 1)
- CASP3 (caspase 3)
- HROB (homologous recombination factor with OB-fold)
- JPT2 (Jupiter microtubule associated homolog 2)
- CDKN1C (cyclin dependent kinase inhibitor 1C)
- METRN (meteorin, glial cell differentiation regulator)
- CADM4 (cell adhesion molecule 4)
- SH3BP5 (SH3 domain binding protein 5)
- P3H2 (prolyl 3-hydroxylase 2)
- ARL3 (ARF like GTPase 3)
- B9D2 (B9 domain containing 2)
- ZNF79 (zinc finger protein 79)
- LYRM1 (LYR motif containing 1)
- H3C8 (H3 clustered histone 8)
- FGA (fibrinogen alpha chain)
- ARHGAP25 (Rho GTPase activating protein 25)
- NUSAP1 (nucleolar and spindle associated protein 1)
- PCM1 (pericentriolar material 1)
- ZNHIT6 (zinc finger HIT-type containing 6)
- IGF2BP2 (insulin like growth factor 2 mRNA binding protein 2)
- RFX5 (regulatory factor X5)
- ERAP2 (endoplasmic reticulum aminopeptidase 2)
- NUS1P3 (NUS1 pseudogene 3)
- DMAC2L (distal membrane arm assembly component 2 like)
- BIN1 (bridging integrator 1)
- BCAT2 (branched chain amino acid transaminase 2)
- ASGR1 (asialoglycoprotein receptor 1)
- DAXX (death domain associated protein)
- TCERG1 (transcription elongation regulator 1)
- RECK (reversion inducing cysteine rich protein with kazal motifs)
- AASDHPPT (aminoadipate-semialdehyde dehydrogenase-phosphopantetheinyl transferase)
- JMJD6 (jumonji domain containing 6, arginine demethylase and lysine hydroxylase)
- DDX3X (DEAD-box helicase 3 X-linked)
- FBXO11 (F-box protein 11)
- LINC01565 (long independently transcribed non-coding RNA 1565)
- EIF4A1 (eukaryotic translation initiation factor 4A1)
- CCHCR1 (coiled-coil alpha-helical rod protein 1)
- PRR15L (proline rich 15 like)
- ELF5 (E74 like ETS transcription factor 5)
- ZNF783 (zinc finger protein 783)
- CAMK2B (calcium/calmodulin dependent protein kinase II beta)
- RUVBL1 (RuvB like AAA ATPase 1)
- BAMBI (BMP and activin membrane bound inhibitor)
- ZNHIT2 (zinc finger HIT-type containing 2)
- FDFT1 (farnesyl-diphosphate farnesyltransferase 1)
- GNPDA1 (glucosamine-6-phosphate deaminase 1)
- AKT3 (AKT serine/threonine kinase 3)
- BOP1 (BOP1 ribosomal biogenesis factor)
- BMP7 (bone morphogenetic protein 7)
- DCAF6 (DDB1 and CUL4 associated factor 6)
- GABRR2 (gamma-aminobutyric acid type A receptor subunit rho2)
- ALX3 (ALX homeobox 3)
- ARIH2 (ariadne RBR E3 ubiquitin protein ligase 2)
- AP1M2 (adaptor related protein complex 1 subunit mu 2)
- ATP2A3 (ATPase sarcoplasmic/endoplasmic reticulum Ca2+ transporting 3)
- BBIP1 (BBSome interacting protein 1)
- AGER (advanced glycosylation end-product specific receptor)
- CENPM (centromere protein M)
